# Mouse small intestine 4 months vs 21 months GSE39974 aging:206

Organism: Mus musculus
Source: Enrichr library Aging Perturbations from GEO
Set type: genes differentially expressed between older and younger samples
Resource: http://www.ncbi.nlm.nih.gov/geo/

Up-regulated or higher (212):
4930512B01Rik, 4930563E22Rik, 4930581F22Rik, 6330407A03Rik, 9530056K15Rik, A330023F24Rik, Ache, Acot1, Acot10, Acot2, Acsm3, Adam4, Adat1, Adck1, Adh4, AF357355, AI427809, AI606181, Aim2, Akr1b8, Aqp8, Areg, Arhgef12, B130006D01Rik, B430212C06Rik,
Bbox1, BC049702, Brme1, C730014E05Rik, C87977, Ca1, Capn11, Card6, Cbs, Ccdc121rt2, Ccp110, Cd200l1, Cd8b1, Ceacam10, Ces1f, Ces1g, Cfap47, Cfap74, Chrac1, Cirbp, Cntnap1, Csf2, Csprs, Csrp3, Ctla2b,
Cybrd1, Cyp2c67, Cyp4a10, Cyp4a31, Cyp4a32, D630023F18Rik, Ddo, Dynlt4, Eda2r, Efhb, Egln3, Entrep1, EU599041, Fbxl21, Fmo1, Fnip1, Foxd4, Frey1, Fthl17f, Gjb5, Gm10048, Gm10400, Gm10404, Gm11517, Gm13648,
Gm2042, Gm4884, Gm5409, Gm5589, Gm7609, Gpr52, Gsdmcl-ps, H2-DMb2, Hba-a1, Hbb-b1, Hbb-bt, Hmgcs2, Hoga1, Ifi44, Ifit3b, Ift27, Igkv1-117, Igkv1-135, Igkv4-91, Igkv8-30, Il18rap, Il23r, Il7r, Inpp1, Itgam,
Kcnj1, Kctd7, Klrb1, Klrh1, Krt5, Lamb3, Lce1k, LOC100505155, LOC637260, Lrmda, Map3k20, Mblac1, Mela, Mir106b, Mir128-1, Mir200c, Mir29b-2, Mir29c, Mir375, Mir675, Mir693, Mirlet7g, Mlkl, Mt1, Mt2,
Myef2, Naa11, Naaladl2, Nckipsd, Nos1, Nox1, Nudt11, Or10a3n, Or10a49, Or10d4b, Or2ag1b, Or2ak5, Or2b6, Or51v14, Or6c8, Or8b42, Padi1, Parp3, Pate12, Pate5, Pcdh19, Pde11a, Pdk4, Pdzph1, Phf20,
Pisd-ps2, Plscr2, Pms1, Pparg, Ppic, Ppnr, Prelid2, Prss1, Try4, Psmb9, Ptf1a, Pth2, Pyroxd2, Rab3c, Rdh18-ps, Rnf133, Rnf212, Rnu2-10, Rny3, Rpp25, Scgb2b20, Scnn1a, Semp2l2b, Serpinb5, Siah1b,
Six3os1, Slc1a3, Slc25a30, Slc38a11, Snora20, Snord47, Sp100, Sp140, Sp140l1, Sp140l2, Sult1c2, Sycp3, Syna, Tap1, Tex38, Tgm5, Th, Tnfrsf23, Tph1, Trmt13, Tspan12, Tst, Ttn, Ubd, Upb1,
Usp26, Usp35, Usp43, Vaultrc5, Vipr2, Vmn2r14, Vmn2r60, Vmn2r9, Vmn2r93, Xxylt1, Zfp874b, Zfp949

Down-regulated or lower (388):
4930402K13Rik, 4933432I09Rik, Abca8b, Abcc9, Ccr9, Acta2, Actg2, Adamdec1, Adgre4, Adgrf5, Adgrl4, Adipoq, Agt, Ahsa1, Akp3, Aldh1a2, Alpk1, Amy2a4, Amy2a5, Anxa1, Anxa3, Anxa5, Apol7c, Aqp3, Arhgap10,
Arhgap6, Armcx3, Art3, Asb2, Aspn, Atp2b4, Baat, Bank1, Bco1, Bgn, Bmp4, Bmp5, Bmp8b, C1qa, Ca3, Ca5b, Cald1, Cap2, Capn2, Cpb1, Cav1, Cav2, Cavin2, Ccdc198, Ccdc80,
Ccl11, Cd209a, Cd34, Cd59a, Cd72, Cd93, Cdh11, Cdkn1c, Cel, Cfh, Chrm2, Ckb, Cldn34b3, Clec4a2, Clec4n, Clmp, Cnn1, Col14a1, Col1a2, Col3a1, Col6a1, Col6a3, Col6a4, Colec10, Copz2,
Cox6b2, Cpa1, Cped1, Cpm, Creld2, Crym, Csf1r, Csf3, Csrp1, Cstf2t, Ctla2a, Ctrb1, Ctse, Ctsl, Cubn, Cyp2c29, Dact1, Dbp, Des, Dgkb, Dmpk, Dnajb3, Dpt, Dtna, Duoxa2,
Dynll1, Ecm1, Ednrb, Ehd2, Ehd4, Emcn, Eng, Entpd1, Epb41l4a, Epha7, Ephx3, Ereg, Esm1, Fabp4, Fabp6, Fat4, Fcer2a, Fermt2, Fgf7, Fhl1, Fkbp9, Flna, Flt1, Flvcr2, Fn1,
Foxf2, Fras1, Gbp2b, Gcnt1, Gdf11, Gja1, Glp2r, Gm13889, Gm4871, Gm6642, Gnai1, Gpt2, Gpx8, Grem1, Grk5, Gsta3, Gucy1a1, Gucy1b1, Gzmb, H3c15, Hhip, Hmgn3, Hsp90aa1, Hspa1b, Hspb8,
Hsph1, Htra1, Hyou1, Iapp, Ifitm1, Igfbp3, Igfbp4, Igfbp5, Igfbp7, Igh-VX24, Igha, Ighg3, Ighm, Ighv1-26, Ighv1-53, Ighv1-72, Ighv14-2, Ighv3-6, Igk-V28, Igkc, Igkj1, Igkv10-96, Igkv4-55, Igkv4-59, Igkv4-68,
Igkv4-70, Igkv4-80, Igkv6-15, Iglc3, Il1b, Il1r1, Il1rl1, Ints6l, Itga9, Itgax, Itgb3, Jam2, Jam3, Jchain, Kcnmb1, Kdr, Klhl23, Klk1b11, Kmo, Lama4, Lamb1, Lamc1, Lce1h, Lifr, Lipo1,
Lman2l, LOC433053, LOC435333, Loxl2, Lpl, Ltbp2, Ly6m, Mab21l2, Map10, Marchf3, Mcoln3, Mela, Mir145a, Mmp10, Mmp13, Mmp2, Mmrn2, Msn, Mustn1, Myct1, Myh10, Myh11, Myl9, Nexn, Nid1,
Npl, Npnt, Nr0b2, Nrep, Nrg4, Nrn1, Nrp1, Nxpe5, Ogn, Olfml3, Or10a2, Or10ak9, Or10z1, Or13c7b, Or2h1b, Or51g1, Or5ac19, Or5b107, Or8g35, Or9s15, P4ha1, Pam, Pamr1, Pcdh18, Pcp4,
Pcsk6, Pde7b, Pde8a, Pdgfc, Pdgfra, Pdia4, Pdlim3, Pdpn, Pdzrn3, Pecam1, Peg3, Pgm5, Pilrb1, Pla2g2f, Pla2g7, Plag1, Plau, Pld4, Pln, Plod2, Plpp3, Plvap, Plxdc2, Pnlip, Pnliprp1,
Postn, Ppm1l, Ppp1r14a, Pramel52-ps, Prickle2, Prkg1, Prss3b, Ptgs2, Ptk6, Ptn, Rarres2, Rbpms, Rcn3, Reg1, Reg3b, Reg3g, Rerg, Rgs1, Rgs5, Rmdn2, Rps4l, Saa2, Scarb1, Scd1, Scd2,
Scg2, Scg3, Scn7a, Sdf2l1, Serpina12, Serping1, Sfrp1, Sgce, Sh2d1b1, Siral2, Slc10a2, Slc19a3, Slc24a3, Slc25a4, Slc28a2, Slc2a3, Sat2, Slc43a3, Slc5a8, Slfn4, Smarcd3, Snord116, Sntg2, Sparc, Sparcl1,
St3gal1, Stc1, Stfa1, Stip1, Synm, Synpo2, Tagln, Tasl, Tcaf1, Tceal8, Tcf21, Tcl1b2, Tek, Tff2, Tgfb1i1, Tgfbr3, Thbd, Thbs1, Thrsp, Tifa, Timp2, Timp4, Tinagl1, Tlcd2, Tlr11,
Tlr8, Tm4sf1, Tmem184c, Tmem204, Tmem47, Tmigd1, Tmprss15, Tmtc1, Tnc, Tpm2, Tppp, Tppp3, Treml4, Treml6, Trf, Trim13, Trps1, Try10, Try5, Tspan2, Tspan6, Tubb6, Vamp5, Vim, Vmn1r86,
Vmn2r10, Vmn2r110, Vsir, Wnt5a, Xcr1, Xlr, Xlr3b, Xlr4c, Zcchc3, Zfp334, Zfp37, Zfp991, Zyg11a

Study: GSE39974
